ZNF268
Homo sapiens, CM4AI KOLF21J CRISPRi Gene Perturbation Atlas, Harmonizome

Up-regulated genes (242):
AADACL3, ABCG5, ACSM1, ACTL10, ADAMTSL2, AICDA, AIPL1, AK5, AKNAD1, ALDH3A1, ALDOB, AMY2A, APOBEC3H, AQP8, ARHGEF15, ARL2BP, ARL6IP6, ARMC12, ASB5, ASH2L, ATP13A5, ATP1A4, B3GNT6, BEST3, BHLHA15,
BTBD16, C11orf16, C16orf89, C1QL3, C1QL4, C8orf48, CALML6, CCDC122, CCDC42, CCDC43, CCK, CCL22, CCN2, CCN3, CD101, CD19, CD8B, CELA3B, CFAP141, CFAP206, CFAP45, CHAD, CLDN5, CLEC12A, CLEC4G,
CNDP1, CPO, CTSF, CUTC, CXCL1, CXCL13, CXCR5, CYP1A1, CYP4B1, CYP4F12, DAO, DDX53, DGAT2L6, DIO1, DIRAS2, DMXL2, DRC5, DUSP26, EIF4E1B, ELAVL4, EMILIN1, EPX, FBXW5, FMO2, FOXN4,
FPR3, GAD2, GATA2, GATA4, GCNT3, GDA, GDF6, GDNF, GNB4, GOLGA8N, GPR179, GPR75, GRAP, HAPLN2, HBA2, HEPACAM2, HIGD2B, HTD2, IL12A, IL1R1, IL31RA, IL40, IL5, INHBC, INSL3,
INSRR, IRX4, ISL1, ITIH2, JMJD6, KCNC2, KCNIP3, KCNK3, KHDC1L, KIF4B, KLHL21, KLHL35, KLK5, LAMB4, LCN15, LHX5, LILRB5, LOC124904542, LY86, LYZL6, MAGIX, MAPK1, MEIS2, MFSD2A, MID2,
MIP, MRC1, MSMP, MYH7B, NDUFA8, NME9, NOBOX, NOTCH4, NPIPB8, NTRK1, NUTM2A, NXPE1, OCSTAMP, OGFOD3, OR2AJ1, OR2B6, OR2D2, OTC, OTP, PADI4, PADI6, PASD1, PCSK1, PDE6A, PDYN,
PICALM, PIERCE2, PLEKHG7, PLET1, PLVAP, PNMA5, PNOC, POTEJ, PPIE, PPP2R5A, PRDM1, PRELP, PRTN3, PSKH2, PTGER2, RBBP8NL, RCAN2, RETNLB, RFC1, RFK, RGSL1, RHAG, RIMBP2, RNF148, RNF39,
RNFT1, RSPH10B, S100B, S100G, SACK1C, SACK1E, SAPCD2, SASH3, SAXO3, SCN3A, SDSL, SECTM1, SERPINB11, SERTM1, SIDT1, SIM2, SIX3, SLC14A1, SLC22A13, SLC25A2, SLC9A9, SLFN14, SMIM22, SOAT2, SPDEF,
SPEN, SPINK13, SPINK6, SQOR, SRL, SRPK2, STARD7, SUN3, SYT15, TACR1, TAF7L, TAF8, TANC2, TAS2R10, TBC1D3B, TEX101, TEX12, TEX35, TIMM21, TMEM236, TMEM31, TMEM41B, TMEM71, TMEM88, TMIGD2,
TMPRSS12, TNFRSF14, TNFSF15, TNNI1, TPBGL, TRMT10C, TTBK1, UBXN10, UTP18, WFDC11, WFIKKN1, WSCD2, XKR3, ZMYND10, ZNF33A, ZNF611, ZP2
